RN-1734
Homo sapiens, Harmonizome dataset LINCS L1000 CMAP Chemical Perturbation Consensus Signatures

Set type: small molecule perturbation
Association: gene-small molecule associations by differential expression of gene following small molecule perturbation
Measurement: gene expression by L1000 assay

Increased expression (3):
- FBXO11 (F-box protein 11)
- SNAP25 (synaptosome associated protein 25)
- ZFP37 (ZFP37 zinc finger protein)

Decreased expression (1):
GGTLC2
